Gene list: ofloxacin-7372
Species: Homo sapiens
Database: Harmonizome dataset CMAP Signatures of Differentially Expressed Genes for Small Molecules
Set type: small molecule perturbation
Association: gene-small molecule associations by differential expression of gene following small molecule perturbation
Measurement: gene expression by microarray

Increased expression (97):
ADCY6, ADGRL1, ANXA10, ANXA2P3, APOLD1, ARHGAP35, ARID1A, ATP7B, CACNB3, CASP5, CCDC9, CEP131, CLCN6, CLEC4E, COL4A6, COQ7, CPT1A, CSPP1, CTC1, CTDSP2, CYP3A4, CYP7B1, DDN, DDX31, DDX60,
DLG4, DUSP9, ECE1, EXOG, FGFR2, FKBP8, FMOD, FOSL2, GGA2, GGA3, GLRB, GPR137, GPSM3, GRK6, HNRNPA3P1, HSF2BP, IGHG1, IGLJ3, INSR, IRAK4, KIF5C, LEF1, LIMK2, LTBP4, MRPL57,
NF2, NPR3, PCCA, PCOLCE, PDS5A, PRR4, PVR, PVT1, RAB31, RAB3A, RAD52, RBMS3, RHOT2, RNASE4, RNF126P1, RNGTT, RPS3A, RUSC2, SDC2, SEMA4A, SMG6, SND1-IT1, SOS2, SPTAN1, SUGP1,
TAOK2, TAPBP, TBL1Y, TBX2, TESK1, TGFA, TJAP1, TLN2, TMEM121, TMEM63A, TRAPPC13, TRAPPC6A, TUBA3C, UBE3B, WNT5A, XDH, YY1, ZNF174, ZNF224, ZNF358, ZNF428, ZNF75D

Decreased expression (97):
RNF31, EHHADH, MBTD1, H2BC11, ELP6, DBR1, LONRF3, CCNO, ITPKC, PLEKHA1, H2AC14, TNS2, ACTMAP, SAMHD1, SERTAD3, SLC37A1, KLF2, CHRNB1, BAK1, HAUS6, ZNF408, NUS1P3, XPNPEP3, ELOVL4, RNF19A,
YOD1, SPOUT1, ARHGEF26, BCAS3, GTF3C5, INF2, PDLIM2, ALPK1, APOL6, PGAP6, CHM, RAC3, SH2D4A, SPEG, CENPO, PARM1, DHX57, CLEC10A, ATP8B1, NECTIN2, KRT6A, FAM50B, ZNF480, ACVR2B, SPAG7,
SMA4, NHLRC2, TSSC4, BTBD2, CTDP1, TMEM8B, REEP4, LOC202181, TSPYL2, CTSK, CARD8, GDAP1, AKTIP, MDFI, CCS, H1-4, LNPEP, PEX26, MOXD1, GALK1, TLR2, ATF7IP2, DZANK1, BIRC3, CLEC2B,
ARMC6, CDON, RUNX1-IT1, TEDC2, NOL12, SMAD7, SBNO2, USP5, ITGB2, AFAP1, NRBP1, OPA3, CCDC68, ARHGAP11A, CLUHP3, ASB7, MAST3, PHKG2, ELSPBP1, ZBTB48, FBXL2, ZNF253
